Organism: Homo sapiens
Source: Enrichr library SysMyo Muscle Gene Sets
Set type: genes differentially expressed in disease samples or models against controls
Resource: http://sys-myo.rhcloud.com/

Up-regulated or higher (10):
DBT, HBA1, HBA2, KMT5A, MYH4, PDE4C, RPS11, SCD5, YWHAE, ZNF160

Gene list: MGS181 Human DMD oxandrolone v untreated PMID 16263771
Study: PMID:16263771
